Gene set: AP2M1
Organism: Homo sapiens
Source: Harmonizome dataset CM4AI KOLF21J CRISPRi Gene Perturbation Atlas
Set type: gene perturbation
Association: gene-gene perturbation associations by differential expression of gene A following perturbation of gene B
Measurement: gene expression by RNA-seq
adaptor-related protein complex 2, mu 1 subunit. This gene encodes a subunit of the heterotetrameric coat assembly protein complex 2 (AP2), which belongs to the adaptor complexes medium subunits family. The encoded protein is required for the activity of a vacuolar ATPase, which is responsible for proton pumping occurring in the acidification of endosomes and lysosomes. The encoded protein may also play an important role in regulating the intracellular trafficking and function of CTLA-4 protein. Two transcript variants encoding different isoforms have been found for this gene. [provided by RefSeq, Jul 2008] (NCBI Entrez Gene Database, 1173)

Increased expression (245):
RHOXF2B, PON1, PCDHB9, MILR1, SERPINE3, KRT23, CASP4, SIRPB2, SH2D7, TMEM191C, ZNF560, AADACL4, PNMA6A, MAGEA3, TNFRSF6B, COL20A1, SELPLG, NECAB2, LAX1, NPAP1, OR52H1, SLC26A1, ZNF208, ALOX15, ENTHD1,
CELF6, CSTL1, OR2J3, PDE7B, COPZ2, HIPK4, NPIPA3, SPINK13, BFSP2, SLC37A2, MYO16, LGALS4, LGALS2, THSD1, CACYBP, DPPA3, ZNF324B, OR51L1, PAX7, OLIG2, NEU4, OTUD6A, GSG1, USP50, HCST,
WDR5B, NLRP10, LCN10, SPNS2, GYS2, CIMAP1A, MCHR1, TRAPPC3L, ALX4, MYH6, DPP6, KRT86, PLCZ1, RSPH4A, TMPRSS7, TMEM40, SAG, SQOR, PLAAT4, SKIC3, SMIM32, LRRC8C-DT, AGA-DT, CSP2, LOC122526780,
SPAAR, NUDT4B, CFAP299, ITPRID1, FREY1, TRARG1, HTR3B, OSTN, SYT15, CYP3A4, ITK, TRIM60, MAGEB3, PCDHA7, CAPN14, ACTL10, ZNF436, USH1G, NDRG1, TARP, HAPLN2, SH3TC2, MC1R, FAM107A, LTK,
DLK2, GPR84, STARD6, CNTFR, SBSN, S100G, CCR9, CCR1, FAM186B, HRH4, PHOSPHO1, GPR62, OR56A3, LRTM2, VAV1, HSD17B13, AQP3, HTR1B, AQP7, ARR3, OCA2, DNAJB13, LGALS12, EBF2, GAL3ST2,
FNDC1, LRRC46, TMPPE, LRRC43, RGS8, PSG8, CXCR5, CDHR4, TBC1D10C, MCCD1, MUC17, VWA3B, ITGAX, KISS1, KLK15, KLK11, CEBPE, SVOP, PCDHGA1, PCDHGA4, HPD, MAP6, KCNF1, TF, CDH19,
GABRR1, POU2AF1, CGB2, RSPH10B, HK3, TARDBP, TRAF3IP3, ADAM29, PADI6, HEPN1, IL25, HTR4, FCAR, LRRC38, IL37, DDX55, HIC1, EPHB3, RNASE6, ACADL, PITX1, POPDC2, GAS2L2, GPR179, GPR146,
ANKRD62, MAEL, FZD1, ADGRF1, DEFB135, ASAH2, TYR, PLGLB1, EXTL1, SULT1C2, GPR149, ACLY, TOPAZ1, DEFB136, KLF6, USP51, MBD2, ZNF525, TSC22D3, IRAK1BP1, TSPYL5, TUBB4B, OPN1SW, DLEC1, PGM5,
SEMA6D, GFY, SMC4, RAC1, MRPS15, RPS26, VAV2, STK16, SLC30A7, TPM3, FASN, SLC25A1, RGS14, MCFD2, DLEU7, TMEM97, EIF3K, SLC13A3, ZBED5, SKA3, NEIL1, MYL12A, CDC23, BMP8B, HTR3E,
NBPF15, JMJD6, LRRC3, ZNF460, MAGEA4, TMEM243, EHMT2, DYNLL1, CLK4, CDK16, PRICKLE2, CCDC172, MT2A, ISG20, RHPN1, CCNYL1, RPL22L1, HMGCS1, SYNJ2BP, KHSRP

Decreased expression (100):
NCF2, PNPLA5, ACOX2, TIMD4, P2RX7, OVOL1, PIWIL4, IFIT3, MST1, OR14A16, TECTA, TGFB2, GMNC, OXCT2, ARHGAP30, DGCR6, CREG2, CPLANE2, AMH, KLHDC8A, ENO3, CNR1, ZPBP, ACSBG2, BAHCC1,
PCDHGA5, PCDH11X, SLCO4C1, FAM53C, MAP3K4, OTX2, CDKN1C, TNFSF11, ECRG4, CCNB2, TMEM51, TSBP1, LYST, CARMIL2, LAMTOR5, VWA5B1, SLC4A9, C1orf74, STC1, SHLD3, TUBGCP3, RPA1, CAMTA2, RAMP2, SLC8B1,
ABCB10, ABCA2, HHIPL1, EYA1, PLCB3, STK17B, SGK2, RFX4, TRUB1, RBM39, NAB1, WASL, AP2M1, CCDC149, LEMD2, BAG6, MSH5, BLOC1S3, DNAH10, VAMP5, CCDC142, TRIM3, WDR33, SYTL2, JAM3,
TAF6, S100PBP, MAPKAPK5, NBPF20, SIGMAR1, PAK5, RBM11, FREM2, APCDD1L, MMADHC, LMNB1, MAN1C1, TENM3, TRABD2A, MXRA7, GNG4, ZDHHC21, ABHD3, PEDS1, MMS22L, HLA-DOA, HSD17B2, LRRTM4, DHRS4L2, ACAD10
